# BRD-K64800655_PHA-793887_BT20_24_h_1.11_um

Organism: Homo sapiens
Source: Harmonizome dataset LINCS L1000 CMAP Signatures of Differentially Expressed Genes for Small Molecules
Set type: small molecule perturbation
Association: gene-small molecule associations by differential expression of gene following small molecule perturbation
Measurement: gene expression by L1000 assay

Increased expression (72):
- 1060P11.3
- ABCC3 (ATP binding cassette subfamily C member 3)
- ACLY (ATP citrate lyase)
- ACTC1 (actin alpha cardiac muscle 1)
- AKR1B10 (aldo-keto reductase family 1 member B10)
- AKR1C1 (aldo-keto reductase family 1 member C1)
- AKR1C2 (aldo-keto reductase family 1 member C2)
- ALDH1A1 (aldehyde dehydrogenase 1 family member A1)
- ALDH3A2 (aldehyde dehydrogenase 3 family member A2)
- AMIGO2 (adhesion molecule with Ig like domain 2)
- ANKRD10 (ankyrin repeat domain 10)
- ASMTL (acetylserotonin O-methyltransferase like)
- ATP2B4 (ATPase plasma membrane Ca2+ transporting 4)
- CCND2 (cyclin D2)
- CFTR (CF transmembrane conductance regulator)
- CLU (clusterin)
- COG5 (component of oligomeric golgi complex 5)
- CSTA (cystatin A)
- CYFIP1 (cytoplasmic FMR1 interacting protein 1)
- DDX3Y (DEAD-box helicase 3 Y-linked)
- DEGS1 (delta 4-desaturase, sphingolipid 1)
- DPP4 (dipeptidyl peptidase 4)
- DUSP10 (dual specificity phosphatase 10)
- EDNRB (endothelin receptor type B)
- EFNB2 (ephrin B2)
- EID1 (EP300 interacting inhibitor of differentiation 1)
- EIF1AY (eukaryotic translation initiation factor 1A Y-linked)
- FOLR1 (folate receptor alpha)
- FUCA1 (alpha-L-fucosidase 1)
- GDF15 (growth differentiation factor 15)
- GJA1 (gap junction protein alpha 1)
- GOLGA8A (golgin A8 family member A)
- GOLGA8B (golgin A8 family member B)
- GOLM1 (golgi membrane protein 1)
- GSN (gelsolin)
- H1-2 (H1.2 linker histone, cluster member)
- H2BC12 (H2B clustered histone 12)
- H2BC12L (H2B clustered histone 12 like)
- H2BC21 (H2B clustered histone 21)
- H2BC5 (H2B clustered histone 5)
- HSPB8 (heat shock protein family B (small) member 8)
- IDS (iduronate 2-sulfatase)
- IFI27 (interferon alpha inducible protein 27)
- IFI44L (interferon induced protein 44 like)
- IFI6 (interferon alpha inducible protein 6)
- KDM5D (lysine demethylase 5D)
- KRT17 (keratin 17)
- KRT6A (keratin 6A)
- LY6D (lymphocyte antigen 6 family member D)
- MAF (MAF bZIP transcription factor)
- ME1 (malic enzyme 1)
- MEF2C (myocyte enhancer factor 2C)
- PDZK1IP1 (PDZK1 interacting protein 1)
- PI3 (peptidase inhibitor 3)
- PON2 (paraoxonase 2)
- RPS4Y1 (ribosomal protein S4 Y-linked 1)
- S100A2 (S100 calcium binding protein A2)
- S100A7 (S100 calcium binding protein A7)
- S100A8 (S100 calcium binding protein A8)
- SAMM50 (SAMM50 sorting and assembly machinery component)
- SELENOP (selenoprotein P)
- SELL (selectin L)
- SERPINB5 (serpin family B member 5)
- SERPINE2 (serpin family E member 2)
- SFN (stratifin)
- SLC25A4 (solute carrier family 25 member 4)
- SPATA20 (spermatogenesis associated 20)
- SPTLC2 (serine palmitoyltransferase long chain base subunit 2)
- SULT1C2 (sulfotransferase family 1C member 2)
- TARBP1 (tRNA guanosine 2 -O-methyltransferase TARBP1)
- TM4SF1 (transmembrane 4 L six family member 1)
- TNFSF10 (TNF superfamily member 10)

Decreased expression (111):
- NCAPH (non-SMC condensin I complex subunit H)
- DLGAP5 (DLG associated protein 5)
- ARL6IP1 (ARL6 interacting reticulophagy regulator 1)
- PLK1 (polo like kinase 1)
- CDC20 (cell division cycle 20)
- GRP (gastrin releasing peptide)
- TACC3 (transforming acidic coiled-coil containing protein 3)
- TROAP (trophinin associated protein)
- ESPL1 (extra spindle pole bodies like 1, separase)
- NEIL3 (nei like DNA glycosylase 3)
- THBS2 (thrombospondin 2)
- TRMT5 (tRNA methyltransferase 5)
- ASCL1 (achaete-scute family bHLH transcription factor 1)
- BUB1 (BUB1 mitotic checkpoint serine/threonine kinase)
- PSRC1 (proline and serine rich coiled-coil 1)
- DKK1 (dickkopf Wnt signaling pathway inhibitor 1)
- F11R (F11 receptor)
- ECT2 (epithelial cell transforming 2)
- TTK (TTK protein kinase)
- MKI67 (marker of proliferation Ki-67)
- CCNA2 (cyclin A2)
- ASF1B (anti-silencing function 1B histone chaperone)
- NCAPD2 (non-SMC condensin I complex subunit D2)
- KIF23 (kinesin family member 23)
- PCLAF (PCNA clamp associated factor)
- CKAP2 (cytoskeleton associated protein 2)
- UBE2C (ubiquitin conjugating enzyme E2 C)
- SFRP4 (secreted frizzled related protein 4)
- TMT1A (thiol methyltransferase 1A)
- IFRD2 (interferon related developmental regulator 2)
- TPX2 (TPX2 microtubule nucleation factor)
- KIF11 (kinesin family member 11)
- SMC4 (structural maintenance of chromosomes 4)
- H2AZ2 (H2A.Z variant histone 2)
- RRM2 (ribonucleotide reductase regulatory subunit M2)
- RCC1 (regulator of chromosome condensation 1)
- KIFC1 (kinesin family member C1)
- MAPK13 (mitogen-activated protein kinase 13)
- MELK (maternal embryonic leucine zipper kinase)
- CENPN (centromere protein N)
- CDK1 (cyclin dependent kinase 1)
- KIF14 (kinesin family member 14)
- ATAD2 (ATPase family AAA domain containing 2)
- DEK (DEK proto-oncogene)
- H4C3 (H4 clustered histone 3)
- KIF18A (kinesin family member 18A)
- NEK2 (NIMA related kinase 2)
- APOBEC3B (apolipoprotein B mRNA editing enzyme catalytic subunit 3B)
- CDCA8 (cell division cycle associated 8)
- HMGB2 (high mobility group box 2)
- YKT6 (YKT6 vesicular SNARE protein)
- MYBL1 (MYB proto-oncogene like 1)
- HMMR (hyaluronan mediated motility receptor)
- MYBL2 (MYB proto-oncogene like 2)
- PRC1 (protein regulator of cytokinesis 1)
- CDCA3 (cell division cycle associated 3)
- CXCL12 (C-X-C motif chemokine ligand 12)
- HMGB1 (high mobility group box 1)
- ASPM (assembly factor for spindle microtubules)
- CDC25B (cell division cycle 25B)
- CAV1 (caveolin 1)
- PTTG1 (PTTG1 regulator of sister chromatid separation, securin)
- SPC25 (SPC25 component of NDC80 kinetochore complex)
- CLDN7 (claudin 7)
- ADD3 (adducin 3)
- EPCAM (epithelial cell adhesion molecule)
- CENPA (centromere protein A)
- NCAPG (non-SMC condensin I complex subunit G)
- CDCA4 (cell division cycle associated 4)
- LBR (lamin B receptor)
- DEPDC1 (DEP domain containing 1)
- XIST (X inactive specific transcript)
- TMPO (thymopoietin)
- GNAQ (G protein subunit alpha q)
- DLC1 (DLC1 Rho GTPase activating protein)
- KPNA2 (karyopherin subunit alpha 2)
- FBXO5 (F-box protein 5)
- NUSAP1 (nucleolar and spindle associated protein 1)
- ANXA3 (annexin A3)
- GTSE1 (G2 and S-phase expressed 1)
- STMN1 (stathmin 1)
- HJURP (Holliday junction recognition protein)
- SFRP1 (secreted frizzled related protein 1)
- FOXM1 (forkhead box M1)
- KIF18B (kinesin family member 18B)
- AURKB (aurora kinase B)
- CENPE (centromere protein E)
- BIRC5 (baculoviral IAP repeat containing 5)
- PBX3 (PBX homeobox 3)
- CCNF (cyclin F)
- KIF20A (kinesin family member 20A)
- NDC80 (NDC80 kinetochore complex component)
- CDKN3 (cyclin dependent kinase inhibitor 3)
- TUBB6 (tubulin beta 6 class V)
- H2AX (H2A.X variant histone)
- CENPF (centromere protein F)
- CKS1B (CDC28 protein kinase regulatory subunit 1B)
- CEP55 (centrosomal protein 55)
- KIF15 (kinesin family member 15)
- KIF4A (kinesin family member 4A)
- CKS2 (CDC28 protein kinase regulatory subunit 2)
- SPAG5 (sperm associated antigen 5)
- PIMREG (PICALM interacting mitotic regulator)
- CCNB2 (cyclin B2)
- FAP (fibroblast activation protein alpha)
- CCNI (cyclin I)
- AURKA (aurora kinase A)
- ESR1 (estrogen receptor 1)
- PBK (PDZ binding kinase)
- TMSB15A (thymosin beta 15A)
- TOP2A (DNA topoisomerase II alpha)
